# AA-42-JP76_10uM

Organism: Homo sapiens
Source: Harmonizome dataset NIBR DRUG-seq U2OS MoA Box Gene Expression Profiles
Set type: drug perturbation
Association: gene-drug perturbation associations by differential expression of gene following drug perturbation
Measurement: gene expression by RNA-seq

Dose=10uM, Imiquimod, Interferon Inducers;TLR7 Receptor Agonists targeting NQO2, TLR7 (Novartis, 57469)

Increased expression (21):
IL18, MT2A, RPS28, CHGA, NNMT, RPL14, RPL13A, NPC2, TGM2, SUMF2, COL4A2, NOP53, SERPINE1, RPS11, BEX2, RPS15, TMSB10, CREB3L4, YIPF3, VGF, RPL23

Decreased expression (11):
JPT1 LSM10 SCD MTCH1 PRELID1 PDLIM1 NEFL DEF8 ANKRD11 CEBPG DENR

Link: https://pubchem.ncbi.nlm.nih.gov/compound/57469
